Gene set: Microrna-183 Continuously Scales Pain GSE99265 1
Species: Mus musculus
Database: Enrichr library RNAseq Automatic GEO Signatures Mouse
Study: GSE99265
Set type: genes differentially expressed between conditions of a GEO RNA-seq study

Up-regulated or higher (250):
5730409E04Rik Abca3 Abca7 Abcb8 Abcb9 Ablim1 Ablim3 Abtb2 Ache Acsl6 Acvr1b Adam11 Adam23 Adcy1 Adcy9 Adgra3 Adra2c AF529169 Agap2 Agpat3 Ak5 Amigo3 Ank1 Ank2 Ap1b1
Arhgap26 Arhgef4 Asic1 Asic3 Atp11a Atp1a1 Atp2a2 Atp2b2 Atp2b3 B3galt5 Brinp1 Btbd2 C2cd4c Ca10 Cabp7 Cacna2d3 Cacng2 Cadm3 Caln1 Camk1d Camk2b Card11 Cdh3 Cers1 Cgnl1
Chd5 Chga Chgb Chrna7 Chst8 Chsy3 Cilp Clec2l Clstn1 Cnnm1 Cntnap1 Cntnap2 Cpeb3 Cplx2 Cpne6 Dhcr24 Diras1 Disp1 Disp3 Dlg4 Dock3 Dpp6 Dpysl3 Dscam Dync1h1
Dynll2 Eme2 Entpd6 Erich3 Esrrg Faim2 Fam163b Fam234b Fat3 Fbxo31 Fer1l5 Fgf1 Fntb Foxj1 Frmpd3 Frmpd4 Fryl Gabbr2 Gas6 Glg1 Gm16042 Gm26920 Gm3055 Gm33707 Gm7332
Gm8615 Gm9195 Gpr137 Grin1 Grm4 Hapln4 Hcn2 Hlcs Hs3st2 Hs3st4 Hsdl1 Htr1b Htr7 Inpp5j Isl2 Itpkb Jag2 Jph3 Kank4 Kcna2 Kcnb1 Kcnc3 Kcnd1 Kcng4 Kcnk18
Kcns1 Kif26b Klhl3 Mafa Lancl3 Lgi3 Lhfpl4 Lingo1 Lingo4 Lrrc26 Lrrc75b Lrrn2 Marchf9 Lpcat4 Mettl27 Mgat3 Mmp15 Mob3b Mpz Msh5 Mta3 Mycl Myh10 Myh14 Myo1a
Myo1d Nacc2 Nat8l Nccrp1 Ncdn Nefh Nefm Nell2 Nfasc Nfic Nipal3 Nkd1 Nomo1 Nrxn1 Ntrk1 Nuak1 Ogdhl Oprd1 Orai2 Osbpl10 Panx2 Pcdha12 Pcdhgb7 Pcnx2 Pcyt1b
Pde4d Pdk2 Peds1 Peli3 Piezo2 Pigs Pld5 Plekhd1 Plxna2 Pou4f2 Ppm1h Prickle2 Prkcz Prrt3 Rbfox3 Rem2 Rgs6 Rgs7bp Rimkla Rims2 Rnf157 Rph3a Runx3 Ryr2 Satb1
Scn1b Scn4b Scn8a Scrt1 Sec14l2 Sema3f Sema7a Sh3bp5l Slc25a29 Slc36a1 Slc45a4 Slc6a17 Slco5a1 Slitrk3 Smad9 Snx19 Sorcs3 Sorl1 Spire2 Spock2 Sptb Sstr5 St8sia1 Susd2 Susd4
Syn2 Syt2 Syt3 Tacc2 Timp2 Tlcd3b Tln2 Tmem178b Tmem229b Tmem248 Tnk2 Tpbgl Traf3 Trim67 Ube3b Ubtd2 Unc80 Usp20 Vamp1 Vstm2l Vwa7 Wdfy3 Whrn Zfp365 Zfp804a

Down-regulated or lower (249):
2200002D01Rik, 2210418O10Rik, Abce1, Adcyap1, Adgrf4, Angpt2, Angptl2, Aprt, Asb3, Aspa, Aspn, Asprv1, Avpr1a, AW549877, B3gnt7, Bdnf, Bmpr1a, Bzw1, C1qc, C6, Ca13, Calcrl, Capza1, Casp6, Cavin2,
Ccdc152, Ccl9, Ccng1, Ccr1, Cd63, Cd68, Cd72, Cdh19, Cfh, Chm, Cldn11, Clec3b, Clec5a, Clic1, Cnbp, Cox6a2, Crabp2, Creb1, Crem, Crot, Cse1l, Ctla2a, Ctrc, Ctsh, Cxadr,
Dpm1, Dynlt1-ps1, Efemp1, Lbp, Eif1a, Eif2s2, Eif4a1, Entpd4, Entpd4b, F13a1, Far1, Fbxl5, Fcgr1, Fgd4, Folh1, Foxc1, Foxc2, Foxd2, Ftl1-ps1, Fxyd5, Ggta1, Gimap4, Gin1, Glipr1, Gm10330,
Gm11225, Gm14150, Gm14387, Gm14403, Gm14418, Gm14419, Gm16867, GM17420, Gm3636, Gngt2, Gpha2, Gstt1, H2-M11, H2az2, Herc6, Hltf, Hnrnpa1, Hsp90aa1, Hspa13, Id1, Ifi35, Ifih1, Ifit1bl1, Ifit2, Ifitm1,
Ifitm3, Ighg2c, Igkc, Iglc3, Il6, Impact, Inmt, Irak3, Itgb8, Jchain, Klhl7, Klhl9, Klk8, Kpna2, Krtdap, Lilra5, Lipo2, Lipo3, Lpxn, Lrrtm2, Ly6a, Ly6c1, Ly6e, Lyz2, Marchf7,
Matr3, Mbl2, Mgp, Mgat2, Mpv17l, Mpzl2, Ms4a4a, Ms4a6c, Msr1, Mt2, Mtm1, N4bp2l2, Nampt, Nemf, Nme2, Nnat, Nudt17, Oat, Odc1, Omd, Optc, Parp9, Pcdhb7, Pcdhga5, Pdpn,
Pdzk1ip1, Pdzph1, Phf11d, Phip, Pla2g4a, Plaur, Plscr1, Pnp, Pon3, Ppef1, Prg4, Ptbp3, Rab27a, Ranbp6, Rasef, Rbm39, Rcbtb2, Rgs17, Rmnd1, Rnh1, Rplp0, Rps7, Rsl1d1, Samd9l, Sdhc,
Selenbp1, Serpinb1a, Serpinb8, Sfrp4, Slc10a6, Slc13a4, Slc1a3, Slc26a7, Slc7a11, Smpdl3b, Sppl2a, Spry3, St6galnac2, St8sia6, Stam, Sting1, Syt4, Taf1d, Thnsl1, Timp1, Tlr13, Tlr3, Tmem100, Tmem182, Tmem183a,
Tmem254, Tmod3, Tmx1, Tnfrsf11b, Tnnc1, Tpd52l2, Tpm4, Tprkb, Tsku, Tspo, Uba6, Ube3a, Ugt1a7c, Vps26a, Washc4, Wdr75, Xaf1, Xlr3b, Xlr4c, Xpo1, Yme1l1, Zbtb35, Zfp110, Zfp119b, Zfp125,
Zfp160, Zfp207, Zfp24, Zfp40, Zfp433, Zfp51, Zfp617, Zfp62, Zfp68, Zfp712, Zfp781b, Zfp788, Zfp813-ps, Zfp874a, Zfp932, Zfp935, Zfp945, Zfp946, Zfp952, Zfp968, Zfp97, Zfp973, Zik1, Zup1
